Organism: Homo sapiens
Source: Enrichr library LINCS L1000 Chem Pert
Set type: genes differentially expressed after treatment with a drug or compound
Resource: https://clue.io/

Up-regulated or higher (137):
- AAGAB (alpha and gamma adaptin binding protein)
- ACAA2 (acetyl-CoA acyltransferase 2)
- ADAM8 (ADAM metallopeptidase domain 8)
- ADAMTS8 (ADAM metallopeptidase with thrombospondin type 1 motif 8)
- ADCYAP1 (adenylate cyclase activating polypeptide 1)
- ADH5 (alcohol dehydrogenase 5 (class III), chi polypeptide)
- AKIRIN2-AS1
- ALG12 (ALG12 alpha-1,6-mannosyltransferase)
- ALG6 (ALG6 alpha-1,3-glucosyltransferase)
- ANKRA2 (ankyrin repeat family A member 2)
- ANP32E (acidic nuclear phosphoprotein 32 family member E)
- ANXA11 (annexin A11)
- ANXA2P1 (annexin A2 pseudogene 1)
- AOX1 (aldehyde oxidase 1)
- APBA1 (amyloid beta precursor protein binding family A member 1)
- ARIH1 (ariadne RBR E3 ubiquitin protein ligase 1)
- ART3 (ADP-ribosyltransferase 3 (inactive))
- ASAP3 (ArfGAP with SH3 domain, ankyrin repeat and PH domain 3)
- ASMTL (acetylserotonin O-methyltransferase like)
- ASRGL1 (asparaginase and isoaspartyl peptidase 1)
- ATOSB (atos homolog B)
- ATP11A (ATPase phospholipid transporting 11A)
- ATP2A3 (ATPase sarcoplasmic/endoplasmic reticulum Ca2+ transporting 3)
- ATP8B2 (ATPase phospholipid transporting 8B2)
- ATXN10 (ataxin 10)
- ATXN2L (ataxin 2 like)
- BBIP1 (BBSome interacting protein 1)
- BBS9 (Bardet-Biedl syndrome 9)
- BEX4 (brain expressed X-linked 4)
- BMP10 (bone morphogenetic protein 10)
- C1orf35 (chromosome 1 open reading frame 35)
- C2CD3 (C2 domain containing 3 centriole elongation regulator)
- CBLL1 (Cbl proto-oncogene like 1)
- CBX3 (chromobox 3)
- CCDC6 (coiled-coil domain containing 6)
- CD52 (CD52 molecule)
- CDC14B (cell division cycle 14B)
- CDHR1 (cadherin related family member 1)
- CDK8 (cyclin dependent kinase 8)
- CEP68 (centrosomal protein 68)
- CFH (complement factor H)
- CHMP3 (charged multivesicular body protein 3)
- CITED2 (Cbp/p300 interacting transactivator with ED-rich tail 2)
- CLDN15 (claudin 15)
- CLN8 (CLN8 transmembrane ER and ERGIC protein)
- CLU (clusterin)
- COPZ1 (coat protein complex I subunit zeta 1)
- CORO1A (coronin 1A)
- CREB1 (cAMP responsive element binding protein 1)
- CTSE (cathepsin E)
- CYB5B (cytochrome b5 type B)
- CYP3A43 (cytochrome P450 family 3 subfamily A member 43)
- CYP51A1 (cytochrome P450 family 51 subfamily A member 1)
- DCAF10 (DDB1 and CUL4 associated factor 10)
- DECR2 (2,4-dienoyl-CoA reductase 2)
- DHRS7 (dehydrogenase/reductase 7)
- DIO3 (iodothyronine deiodinase 3)
- DKK3 (dickkopf Wnt signaling pathway inhibitor 3)
- DLAT (dihydrolipoamide S-acetyltransferase)
- DPYSL4 (dihydropyrimidinase like 4)
- DST (dystonin)
- DTNA (dystrobrevin alpha)
- ECD (ecdysoneless cell cycle regulator)
- EDRF1 (erythroid differentiation regulatory factor 1)
- EFCAB14 (EF-hand calcium binding domain 14)
- EIF2B3 (eukaryotic translation initiation factor 2B subunit gamma)
- EIF4E (eukaryotic translation initiation factor 4E)
- EIF5B (eukaryotic translation initiation factor 5B)
- ENSA (endosulfine alpha)
- EOLA1 (endothelium and lymphocyte associated ASCH domain 1)
- EPOR (erythropoietin receptor)
- ERG (ETS transcription factor ERG)
- ERLIN1 (ER lipid raft associated 1)
- ESD (esterase D)
- EZH2 (enhancer of zeste 2 polycomb repressive complex 2 subunit)
- FGF5 (fibroblast growth factor 5)
- FOXM1 (forkhead box M1)
- GAA (alpha glucosidase)
- GRK6 (G protein-coupled receptor kinase 6)
- GYS1 (glycogen synthase 1)
- H2BC8 (H2B clustered histone 8)
- H3C11 (H3 clustered histone 11)
- HADHA (hydroxyacyl-CoA dehydrogenase trifunctional multienzyme complex subunit alpha)
- HAVCR1 (hepatitis A virus cellular receptor 1)
- HRC (histidine rich calcium binding protein)
- ICE1 (interactor of little elongation complex ELL subunit 1)
- IDH1 (isocitrate dehydrogenase (NADP(+)) 1)
- IFT74 (intraflagellar transport 74)
- IQGAP1 (IQ motif containing GTPase activating protein 1)
- ITGAV (integrin subunit alpha V)
- ITGB2 (integrin subunit beta 2)
- ITPR1 (inositol 1,4,5-trisphosphate receptor type 1)
- JPT2 (Jupiter microtubule associated homolog 2)
- KIAA0509
- KLF3-AS1 (KLF3 antisense RNA 1)
- LMO4 (LIM domain only 4)
- MAN2B1 (mannosidase alpha class 2B member 1)
- MAP2K2 (mitogen-activated protein kinase kinase 2)
- MEIS3P1 (Meis homeobox 3 pseudogene 1)
- MIA2 (MIA SH3 domain ER export factor 2)
- MT1G (metallothionein 1G)
- MTMR7 (myotubularin related protein 7)
- MVB12B (multivesicular body subunit 12B)
- MYO9B (myosin IXB)
- NBR1 (NBR1 autophagy cargo receptor)
- NCR3 (natural cytotoxicity triggering receptor 3)
- NPM1 (nucleophosmin 1)
- NUDT9 (nudix hydrolase 9)
- OASL (2'-5'-oligoadenylate synthetase like)
- PIGF (phosphatidylinositol glycan anchor biosynthesis class F)
- PMAIP1 (phorbol-12-myristate-13-acetate-induced protein 1)
- POP4 (POP4 ribonuclease P/MRP subunit)
- PPP6R1 (protein phosphatase 6 regulatory subunit 1)
- PTPRC (protein tyrosine phosphatase receptor type C)
- PTPRF (protein tyrosine phosphatase receptor type F)
- PYCR3 (pyrroline-5-carboxylate reductase 3)
- RASGRP2 (RAS guanyl releasing protein 2)
- RBM15B (RNA binding motif protein 15B)
- RFX1 (regulatory factor X1)
- RNMT (RNA guanine-7 methyltransferase)
- RRP8 (ribosomal RNA processing 8)
- SERPINA6 (serpin family A member 6)
- SH3BP5 (SH3 domain binding protein 5)
- SHTN1 (shootin 1)
- SLC14A2 (solute carrier family 14 member 2)
- SLC27A3 (solute carrier family 27 member 3)
- SLC29A1 (solute carrier family 29 member 1 (Augustine blood group))
- SLC5A6 (solute carrier family 5 member 6)
- SMC1A (structural maintenance of chromosomes 1A)
- SMNDC1 (survival motor neuron domain containing 1)
- SPDL1 (spindle apparatus coiled-coil protein 1)
- STK10 (serine/threonine kinase 10)
- SYNGR3 (synaptogyrin 3)
- TDRD3 (tudor domain containing 3)
- TSC22D3 (TSC22 domain family member 3)
- UBQLN2 (ubiquilin 2)
- ZNF10 (zinc finger protein 10)

Down-regulated or lower (122):
ABCC3, ACAA2, ACAP1, ACTR5, ACVR1B, ADAMTS7, ADI1, ADPRH, ADRA1A, AGER, AGL, AHCYL2, AJAP1, AKT1, ALAD, ALDH4A1, AMD1, ANKRD13C-DT, ANXA3, APOC4, ARAP3, ARHGAP33, ARL1, ASB8, ASTN1,
ATP2B3, ATP5MJ, ATP6V1D, BAHD1, BBIP1, BCAS1, BCL6, BDH1, BFSP1, BLCAP, BNIP3L, CA4, CALCA, CALCRL, CAPRIN2, CASP7, CCN2, CCND3, CD164, CD63, CD7, CDC42BPA, CDK16, CDKN2D, CDS2,
CHIC2, CHRNA4, CIAO3, CLDN11, CLEC7A, CNOT4, COA1, COL6A1, COPB2, COX11, CSGALNACT2, CUL9, CYP2D6, DCUN1D4, DDX19A, DEGS1, DENND4C, DLEC1, EED, EIF5A, EXOC7, EYA2, FAM149B1, FAS, FDPS,
FN1, FOLH1, GABRG2, GFPT1, GK, GNAS, GORASP2, GPC4, GPRASP3, GPX7, GTPBP4, GUCY1A2, GYG2, HBB, HDAC6, HDC, HFE, HMBS, HMGCS1, HNRNPH2, HOXB8, HPCA, HSPA13, IKBKE, IL16,
IL1B, KHDC4, LSR, NALF2, NTRK2, NUP188, ODAD2, OXCT1, PHC1, PIN1, PIP4K2B, PPP1R13B, RAI14, RETREG2, RXYLT1, STAMBP, STAT5B, TGFBR2, VPS26C, WIPI1, XPNPEP2, ZNF148

Set: CPC015 NPC 24H-vincristine sulfate-10.0
